Organism: Homo sapiens
Source: Enrichr library L1000 Kinase and GPCR Perturbations
Set type: genes differentially expressed after knockdown, knockout, mutation or overexpression of the named gene
Resource: https://clue.io/

Up-regulated or higher (300):
OR7C1, TP53BP1, TNKS, NUDT18, PBRM1, ZFP64, GABRR1, FASLG, PADI4, KCNJ9, GOLGA6A, SULT1B1, RHCE, EGLN1, PDE10A, CLBA1, BRD7P3, SCN8A, ANKRD40, LRCH1, MOCS1, CFAP43, CALCRL, TP73, RPL12,
SPIN2A, ZKSCAN5, ADCYAP1R1, MYOM2, PPIP5K1, LENEP, KLC1, SUV39H2, NR6A1, ASXL1, NUDCD3, KIF4A, MRPL9, H4C4, CYTH1, ARHGAP28, FNDC11, EEF1D, C2CD2L, VPS13D, KDM8, SLC28A3, DRC11, RPS3A, IKBKB,
SF3A3, DCC, NDUFAF5, CDKN2A-AS1, H2BC3, FBP2, EAPP, S1PR2, ADAM7, TAF6L, AVIL, GPC1, C5AR2, FSCN2, GBX1, MC2R, SMAD4, CCNK, CLTA, EXTL1, TEKT2, PPARD, KCNV2, THPO, KLHL27,
EFHC2, CCDC70, DMRT1, GNRH1, PLA2R1, TNIP2, STK38, TRMT1L, TNNI3K, SNAPC3, BFAR, NOP14-AS1, IL4, FOXN3-AS2, CDC14A, MRPS18C, LOC647070, VWA7, TRAPPC6A, PINK1, BAD, STAU1, TP53TG1, MORC1, ZNF778,
GFRA3, STK24, DNAH6, SCIN, PSG1, AMELY, KCNC2, GRIN1, BBS9, ZFTRAF1, BAG5, AKAP3, GIP, ZNF780B, FAIM, CCDC30, EPB41L4A, IFNA6, CXXC1, CRHR1, RPL23AP32, PAOX, UBXN1, XCR1, ABCB7,
L3MBTL1, CBLB, PKDREJ, CATSPERG, RLBP1, HOXD9, XIST, GCM1, DNAH2, ATP8A2, CRISP1, LOC100131825, ZNF592, PSORS1C1, TACR3, FOXB1, DNAI7, CDX4, NCOA3, DCTN3, PIK3R4, TIGD6, RPS6KA6, DNAJC16, STAMBPL1,
TAF4B, CDKL1, BTN2A3P, GDF11, SUPT20H, ZNF394, USP32, CHRND, LUZP4, STOML1, DNAI4, GTF2A1, MYO5A, SP100, SIRT6, DPM1, ADGRV1, PSG4, POLR2A, HPS1, CDKN1A, FAM204A, SOX4, TTC21B, SPATA6L,
VPS53, CRMP1, ATXN3L, ZNF839, KCNK15, PPIEL, NEU2, OCLM, ZCCHC4, MINDY2, MTOR, OTUD7B, MKRN2, UBAP1, TSG101, FAM114A2, PGPEP1, GABRG3, DCT, KRT19P2, PHF20L1, LPAR4, EPCIP, COX15, WSCD2,
TK2, NIPSNAP3B, CNNM2, TTLL5, FAM182B, MAP2K5, GPX5, FGF23, MCPH1, CDKL2, PACC1, RFC1, RPLP2, AURKC, VDAC1, ARFGAP1, PHF3, FN3K, KCNH1, VAC14, TRPC3, ZNF440, ACTR1A, PDZD7, RGS14,
GUCY2D, H4C8, MIP, SMIM7, GRIP1, SSX7, NIPAL3, WNT11, LATS1, OGA, HYDIN, AGFG2, PPP4R4, NPAS3, SPTBN1, HINFP, H2BC15, RAB6B, BTRC, SLC13A2, TM9SF3, LINC01711, TRIM46, TESK1, LZTS1,
RPS3, ADD1, MUC3A, AVP, LOC51145, MMS19, RNF31, INPP4A, DOCK9, MARCHF8, ADPRH, ROS1, RRAGB, PSG3, OPRK1, EDA, CPEB3, COPA, USE1, ZFR2, NIPBL, ZNF334, ABCB9, FAM76A, VPS33A,
PRAMEF10, SLC15A1, PEX5, HIF1AN, RHOBTB2, DNAJC28, RPS4X, ALLC, HTR6, DCTN1, CHRNB4, MUSK, CDKAL1, CYLC1, COQ6, FKBP8, RPL14, HMGCL, WWP2, TPT1, IMPG1, TBP, LINC01558, PDE6H, BTN2A2

Down-regulated or lower (300):
RPS19 DMC1 KIAA0753 SPACA1 NUBP2 CACNA1F RPS5 NKX3-2 KIAA0586 IL9 USP46 HAP1 TMPO KLK15 ABO GHSR GUCA1B SRPRA RPS24 RPS29 FBXO40 UTS2 ATP2B3 A4GNT CCDC144A
PKMYT1 TRGV5 MT1X GPR45 DOC2B CTDP1 H4C6 SRP72 KLHL22 TEDAR ALG12 CACNA1C GNPDA1 NOL10 SMIM2 TRMT44 GALR3 RPS13 LILRA3 GCNT4 NKX6-1 KRTAP2-4 DDX10 KCNA2 BPESC1
TMCO1 PCCB CPLANE2 SLC6A11 MAGOH PHAF1 CLSPN RPS12 SNCG SLC34A1 KIAA1614 PITPNB UTP18 PRDM11 PRDM14 PCDHA2 CDK3 RPL19 UBC RPS15A ZNF343 DHX34 FBXO4 FOXP3 NUP54
GARNL3 EMX1 MTMR10 PRDM5 FDX1 GNRHR ZC3H7B CYP2W1 OPRM1 KIR2DL3 CEBPE HAUS6 HNF4A C19orf73 TUBB7P RPL7 RPS27A PPP2R5E INKA2 PCDH11X TBX5 PMCH TUBA3C CCKAR TCL6
SLC4A7 ZNF250 ZNF223 FEZ2 MKRN7P NUP85 TRIM3 TAS2R13 TRMT13 CACNA1G OVOL1 SRP9 ANP32CP SLC25A6 ARMC7 KIF25 TOP3A PLCB2 LOC100506571 MRM1 DLGAP2 NYX ESD EPO IHH
KIR2DS3 NPVF RPL24 HFE VIPR2 KRT24 INVS TTC38 NDOR1 RNH1 TACR2 SCTR OR1E1 IFT54 KDM4D RNF186 KHDRBS2 GRIP2 PRPF40A CACNG5 PIN1 PDE1C ACTB ACSM1 PHTF2
OR10H1 ACBD4 HEATR1 HPSE2 CNOT4 TOR1AIP1 KCNE2 DOHH HOXC5 DKFZP434A062 ZNF221 GALR1 CRYGB LILRP2 CFL1 CRX MAML3 KIR3DL1 E2F1 ILF3 GPATCH8 RPL27 XRCC3 CNIH1 CIAO1
PDIA6 NME1 ARL6IP4 MAGOH2P TNK2 NPPB TTC22 PSPN MBTPS2 FETUB RORB COX6C ANK2 FLJ21369 POU3F4 PTPRJ AKAP5 NALF1 OR3A2 FAM66D RPS6 OR7E19P KLF17P1 PCDHGB6 P2RX3
ESS2 POLR2D PNLIPRP1 PTGER3 IFNA2 THAP3 AMBN MRS2 TUBGCP2 LOC729799 SLC25A30 OR12D3 KRT3 ZNF771 NCR1 KRTAP4-7 SPAG7 NOL8 TECTA ANKRD53 CRACDL CLPS IPO9 ART1 ACADS
RPL32 DDX18 SNX13 CHRNB3 AP4E1 RECQL5 PPIA EEF1G PREX2 CDH8 NPY4R NUP188 JAK3 TRPC5 EFNA5 PLA2G3 PRR14L CRHR2 POLDIP3 GTPBP1 RECQL4 GPHN NOL12 USP49 CCHCR1
PDX1 IGSF9B CCDC57 KIAA0087 EXOSC1 RPLP0 BAIAP2L2 DSCC1 POU4F2 SUMO2 LOC79999 RBM34 FAM135A FLAD1 RPL10 KCNB2 BPNT1 ADRA1A CCT8L2 PES1 ADRA2B SLC6A15 KRT36 THOC5 PRKAA2
TSN HMGB1 NCAPH2 SPR MYBPC3 FRMPD4 GIT2 ATP6V0A2 EXOSC2 HTR3B C22orf46P GP5 GABARAPL3 LY6G6D QTGAL GPR27 SCN7A EXOC6B RBMY2FP GUSB ADCY10 TRIM15 VPS13C KCNK10 TRAIP

Set: HNF4A knockdown 96h PC3
